Organism: Homo sapiens
Source: Harmonizome dataset Tahoe Therapeutics Tahoe 100M Perturbation Atlas
Set type: drug perturbation
Association: gene-drug perturbation associations by differential expression of gene following drug perturbation
Measurement: gene expression by RNA-seq

Increased expression (100):
FNDC3B, RBM39, ZNF292, SETD5, MSN, CAPRIN2, HNRNPU, PLOD2, MT2A, ATP13A3, MCL1, ERRFI1, CWF19L2, CTNNA1, ADAM17, NR1D2, HNRNPM, MYH9, PDE4D, PSMD14, AKAP12, NAP1L1, UBE2E2, RPL37A, ASXL1,
MAP4K5, PALM2AKAP2, PRPF8, YTHDF3, PRELID2, FOXJ3, DNAJC3, BIRC2, KMT2E, WDR43, ASPH, HSPD1, SREK1, EEF1A1, WAC, YAP1, TRA2A, DOCK5, CRIM1, NPM1, HSPA9, PICALM, PRRC2B, ARHGAP21, BHLHE40,
CALU, VPS13A, HILPDA, MAP1B, PPP1R15A, PITPNC1, KIAA1958, DTNA, HNRNPA1, RANBP2, TRPM7, PAN3, SEC24A, HSP90AB1, RNASE3, CDK17, SPAG9, ZFAND3, RPL26, LRRFIP1, FERMT2, ZSWIM6, SEPTIN2, LUC7L3, ABTB2,
PDE10A, DENND4A, HIPK3, BNIP3L, ITPRID2, ATXN1, RPL37, YWHAG, SNX13, PABPC1, ANKRD12, RPL19, CCNL1, HSP90AA1, NUP58, ARRDC3, HSPA8, PRKD1, HNRNPA2B1, OGT, HNRNPH1, FXR1, RPL7A, CIRSR, MACF1

Decreased expression (100):
GAPDH, VIM, GNAS, TMSB10, TAF1D, PHLDB2, BZW1, RPLP1, AP3B1, HSP90B1, MYO9A, CANX, DEK, SGO2, CALM2, HMGA2, PHF3, R3HDM1, SQSTM1, SH3KBP1, TAOK1, LOC112694756, IGF2, TMEM263, FTH1,
BICD1, PCNX4, AP2B1, SVIL, SFSWAP, ARF1, TUBB, TMEM123, ZC3H13, KDM2A, SEMA4B, IFIT2, N4BP2L2, CXCL8, ARHGEF28, GNAQ, SDC4, NUSAP1, RPL12, ZNF721, RNF213, BSG, CDK12, SEMA3C, TOM1L2,
HMMR, TBCA, CD55, CAVIN1, HDAC9, PDSS2, CD44, ERCC6L2, PNRC1, FBXL17, ZNF217, SATB2, EGFR, EIF2AK1, UGGT2, HMGB1, NIN, TNRC18, AHNAK, CAV1, MED13, REST, UGCG, RIN2, CCAR1,
SEPTIN7, ANXA1, PJA2, TCF12, AHNAK2, THSD4, NUFIP2, TPM4, PRH1, CBX3, FTL, RSF1, YWHAB, TUT4, EXOC4, BAIAP2L1, SMC4, NFE2L2, RPS8, NPR2, MICA, ATXN2, EFNA5, RPLP0, ARHGAP5

Set: Canagliflozin_SW 1271
Canagliflozin perturbation in SW 1271 cell line (Tahoe Therapeutics)
